Organism: Homo sapiens
Source: Enrichr library LINCS L1000 Chem Pert
Set type: genes differentially expressed after treatment with a drug or compound
Resource: https://clue.io/

Up-regulated or higher (123):
ABAT, ABHD4, ACAT2, ACLY, ACOX2, ACSL1, AHNAK, AKR1C1, AKR1C2, ALB, ALDH1A1, ALDH6A1, ALDOB, ALDOC, AMACR, AMBP, ANPEP, APOE, BHLHE41, BNIP3L, BPIFA1, C5, CBS, CCL20, CCL5,
CDKN1C, CERS6, CES1, CES2, CFB, CYP51A1, CYTH1, DDIT4, DHCR24, DHCR7, DST, EBP, EIF4B, ELOVL6, EPS8L2, ERBB3, FABP1, FADS1, FDFT1, FDPS, FGA, FGB, FGFR4, FGG, FOXO4,
GADD45B, GAS6, GC, GLS, GLUL, GOLGA8A, GPX3, GSN, GSTA1, HDAC6, HMGCR, HMGCS1, HMGCS2, IDI1, IGFBP5, IKZF1, IL7R, LDLR, LDOC1, LIMCH1, LPIN1, LSS, MSMO1, MT1E, MT1F,
MT1G, MT1H, MT1M, MT1X, MVP, MYO10, NDRG1, NMRK1, NSDHL, NUPR1, OBSL1, OPTN, ORAI3, PAH, PCK1, PCK2, PDZK1, PHGDH, PHYH, PIK3IP1, PIM1, PKD1P1, RAP2A, RBP4, SC5D,
SCD, SEMA3C, SEMA5A, SERPINA1, SLC27A2, SLC2A6, SLC39A14, SOD2, SQLE, SSPN, STXBP1, SULT1A1, SULT1A2, TF, TM7SF2, TMEM97, TMT1A, TNS3, TPP1, UGT2B28, VEGFA, ZBTB16, ZNF91

Down-regulated or lower (77):
DUSP5, DLGAP5, RNASE1, CD47, MAD2L1, SNX11, NME1, RRM2, CCNA2, RCC1, MYCBP, TACSTD2, RIOX2, DNTT, PDE4B, BIRC5, GAL, ANO1, SMS, BMP4, DUSP6, COL1A1, PHLDA1, PAK1IP1, TUBB,
EREG, ZWINT, MCL1, GINS2, ANXA1, ACKR1, JPT1, VRK1, S100A7, MELK, COL1A2, VCAN, SFN, CDK1, TOP2A, PDAP1, NLRP2, KIF18B, AHR, FABP5, ODC1, FOSL1, YKT6, STMN1, CD36,
ANXA3, IER3, SMC4, COL3A1, CXCL14, LUM, UBE2S, CCNB2, CCNF, RBP1, TRIP13, CENPU, EGR2, AURKA, TYMS, S100A6, HOXB7, CDC42, AP2B1, UBE2C, CD24, TUBB2A, PHLDA2, PLK1, POLE2,
CDC45, PCLAF

Gene set: LJP005 HEPG2 24H-YM-201636-10
